Gene set: CPC019 MCF7 24H-BRD-K34363599-10.0
Species: Homo sapiens
Database: Enrichr library LINCS L1000 Chem Pert
Set type: genes differentially expressed after treatment with a drug or compound
Resource: https://clue.io/

Up-regulated or higher (88):
- AASS (aminoadipate-semialdehyde synthase)
- ABCB4 (ATP binding cassette subfamily B member 4)
- ADCY2 (adenylate cyclase 2)
- ADCYAP1 (adenylate cyclase activating polypeptide 1)
- ADH5 (alcohol dehydrogenase 5 (class III), chi polypeptide)
- AKR1C2 (aldo-keto reductase family 1 member C2)
- ALDH1A3 (aldehyde dehydrogenase 1 family member A3)
- APOE (apolipoprotein E)
- ARHGDIA (Rho GDP dissociation inhibitor alpha)
- ASRGL1 (asparaginase and isoaspartyl peptidase 1)
- BHLHE40 (basic helix-loop-helix family member e40)
- BRD3OS (BRD3 opposite strand)
- C2CD5 (C2 calcium dependent domain containing 5)
- C5 (complement C5)
- CAPN10 (calpain 10)
- CAPRIN1 (cell cycle associated protein 1)
- CBLL1 (Cbl proto-oncogene like 1)
- CCL25 (C-C motif chemokine ligand 25)
- CDHR1 (cadherin related family member 1)
- CDKN2D (cyclin dependent kinase inhibitor 2D)
- CEBPZ (CCAAT enhancer binding protein zeta)
- CFH (complement factor H)
- CRIM1 (cysteine rich transmembrane BMP regulator 1)
- CTRB2 (chymotrypsinogen B2)
- CYP2W1 (cytochrome P450 family 2 subfamily W member 1)
- DDX31 (DEAD-box helicase 31)
- DKFZP434A062 (uncharacterized LOC26102)
- DNAJC6 (DnaJ heat shock protein family (Hsp40) member C6)
- DNMT3L (DNA methyltransferase 3 like)
- DTNA (dystrobrevin alpha)
- EI24 (EI24 autophagy associated transmembrane protein)
- ERLIN1 (ER lipid raft associated 1)
- ETV2 (ETS variant transcription factor 2)
- FBXL12 (F-box and leucine rich repeat protein 12)
- FBXO7 (F-box protein 7)
- FERRY3 (FERRY endosomal RAB5 effector complex subunit 3)
- FOXM1 (forkhead box M1)
- GABPB1 (GA binding protein transcription factor subunit beta 1)
- GAPDH (glyceraldehyde-3-phosphate dehydrogenase)
- HAVCR1 (hepatitis A virus cellular receptor 1)
- HNRNPA3 (heterogeneous nuclear ribonucleoprotein A3)
- HSD17B11 (hydroxysteroid 17-beta dehydrogenase 11)
- HUS1 (HUS1 checkpoint clamp component)
- IL12A (interleukin 12A)
- IMPDH1 (inosine monophosphate dehydrogenase 1)
- INF2 (inverted formin 2)
- ING1 (inhibitor of growth family member 1)
- JAG2 (jagged canonical Notch ligand 2)
- KDM4A (lysine demethylase 4A)
- KIF15 (kinesin family member 15)
- LMO4 (LIM domain only 4)
- MVB12B (multivesicular body subunit 12B)
- NOX1 (NADPH oxidase 1)
- NPAS2 (neuronal PAS domain protein 2)
- NPTN (neuroplastin)
- NRP1 (neuropilin 1)
- NRP2 (neuropilin 2)
- PIGF (phosphatidylinositol glycan anchor biosynthesis class F)
- PNP (purine nucleoside phosphorylase)
- PPFIBP2 (PPFIB scaffold protein 2)
- PPIA (peptidylprolyl isomerase A)
- PPP1CA (protein phosphatase 1 catalytic subunit alpha)
- PPP2R5D (protein phosphatase 2 regulatory subunit B'delta)
- PRKAG2 (protein kinase AMP-activated non-catalytic subunit gamma 2)
- PROS1 (protein S)
- PRPF18 (pre-mRNA processing factor 18)
- PTK2B (protein tyrosine kinase 2 beta)
- PTMA (prothymosin alpha)
- RELB (RELB proto-oncogene, NF-kB subunit)
- RGS9 (regulator of G protein signaling 9)
- SIGLEC8 (sialic acid binding Ig like lectin 8)
- SLCO5A1 (solute carrier organic anion transporter family member 5A1)
- SMYD3 (SET and MYND domain containing 3)
- SNCA (synuclein alpha)
- SPICE1 (spindle and centriole associated protein 1)
- STK10 (serine/threonine kinase 10)
- SYNRG (synergin gamma)
- TAF6 (TATA-box binding protein associated factor 6)
- TAPBPL (TAP binding protein like)
- TBC1D1 (TBC1 domain family member 1)
- TBX2 (T-box transcription factor 2)
- TCF12 (transcription factor 12)
- TCTA (T cell leukemia translocation altered)
- TLCD3A (TLC domain containing 3A)
- TRIM13 (tripartite motif containing 13)
- TSKU (tsukushi, small leucine rich proteoglycan)
- UBQLN2 (ubiquilin 2)
- UCP3 (uncoupling protein 3)

Down-regulated or lower (124):
- BMP1 (bone morphogenetic protein 1)
- BCL7A (BAF chromatin remodeling complex subunit BCL7A)
- GNPDA1 (glucosamine-6-phosphate deaminase 1)
- CDKL5 (cyclin dependent kinase like 5)
- KIFBP (kinesin family binding protein)
- JMJD6 (jumonji domain containing 6, arginine demethylase and lysine hydroxylase)
- FLJ11292
- CD47 (CD47 molecule)
- DNAJC9 (DnaJ heat shock protein family (Hsp40) member C9)
- FOLH1 (folate hydrolase 1)
- CORO1A (coronin 1A)
- ZNF586 (zinc finger protein 586)
- AMH (anti-Mullerian hormone)
- DBN1 (drebrin 1)
- GFI1B (growth factor independent 1B transcriptional repressor)
- LSR (lipolysis stimulated lipoprotein receptor)
- PIP4K2B (phosphatidylinositol-5-phosphate 4-kinase type 2 beta)
- GNB3 (G protein subunit beta 3)
- CD7 (CD7 molecule)
- COPB2 (coat protein complex I subunit beta 2)
- GABRR2 (gamma-aminobutyric acid type A receptor subunit rho2)
- BID (BH3 interacting domain death agonist)
- ALAD (aminolevulinate dehydratase)
- BABAM2 (BRISC and BRCA1 A complex member 2)
- LAGE3 (L antigen family member 3)
- DDOST (dolichyl-diphosphooligosaccharide--protein glycosyltransferase non-catalytic subunit)
- CLSTN1 (calsyntenin 1)
- IFNA2 (interferon alpha 2)
- ANXA2 (annexin A2)
- GNAS (GNAS complex locus)
- ADCY1 (adenylate cyclase 1)
- DAXX (death domain associated protein)
- IL1B (interleukin 1 beta)
- ANKRD36BP2 (ankyrin repeat domain 36B pseudogene 2)
- AMBRA1 (autophagy and beclin 1 regulator 1)
- CNOT4 (CCR4-NOT transcription complex subunit 4)
- HEBP1 (heme binding protein 1)
- EIF4EBP1 (eukaryotic translation initiation factor 4E binding protein 1)
- FKBP15 (FKBP prolyl isomerase family member 15)
- SLC2A6 (solute carrier family 2 member 6)
- FERMT2 (FERM domain containing kindlin 2)
- OXCT1 (3-oxoacid CoA-transferase 1)
- FAM149A (family with sequence similarity 149 member A)
- CPNE3 (copine 3)
- GUCY1A2 (guanylate cyclase 1 soluble subunit alpha 2)
- EED (embryonic ectoderm development)
- DEGS1 (delta 4-desaturase, sphingolipid 1)
- ADAM3A (ADAM metallopeptidase domain 3A (pseudogene))
- H2BC5 (H2B clustered histone 5)
- CMPK1 (cytidine/uridine monophosphate kinase 1)
- DDX19A (DEAD-box helicase 19A)
- ATP2B2 (ATPase plasma membrane Ca2+ transporting 2)
- ARIH2 (ariadne RBR E3 ubiquitin protein ligase 2)
- CYP2D6 (cytochrome P450 family 2 subfamily D member 6 (gene/pseudogene))
- ATP13A3 (ATPase 13A3)
- ASB1 (ankyrin repeat and SOCS box containing 1)
- HLTF (helicase like transcription factor)
- STAT5B (signal transducer and activator of transcription 5B)
- CR2 (complement C3d receptor 2)
- ALOX12B (arachidonate 12-lipoxygenase, 12R type)
- GMIP (GEM interacting protein)
- DDR1 (discoidin domain receptor tyrosine kinase 1)
- AMZ2 (archaelysin family metallopeptidase 2)
- FKBP4 (FKBP prolyl isomerase 4)
- GRK3 (G protein-coupled receptor kinase 3)
- ADAM5 (ADAM metallopeptidase domain 5 (pseudogene))
- ZC2HC1C (zinc finger C2HC-type containing 1C)
- ATP6V1D (ATPase H+ transporting V1 subunit D)
- CHMP6 (charged multivesicular body protein 6)
- DCAKD (dephospho-CoA kinase domain containing)
- PSME2 (proteasome activator subunit 2)
- FUT2 (fucosyltransferase 2 (H blood group))
- BZW1 (basic leucine zipper and W2 domains 1)
- RETREG2 (reticulophagy regulator family member 2)
- HADHB (hydroxyacyl-CoA dehydrogenase trifunctional multienzyme complex subunit beta)
- DUSP3 (dual specificity phosphatase 3)
- APP (amyloid beta precursor protein)
- HROB (homologous recombination factor with OB-fold)
- GUCA2B (guanylate cyclase activator 2B)
- TFDP1 (transcription factor Dp-1)
- MYL9 (myosin light chain 9)
- C19orf53 (chromosome 19 open reading frame 53)
- ANXA5 (annexin A5)
- AMD1 (adenosylmethionine decarboxylase 1)
- GPX7 (glutathione peroxidase 7)
- EPS8L2 (EPS8 signaling adaptor L2)
- PAFAH1B3 (platelet activating factor acetylhydrolase 1b catalytic subunit 3)
- TGFBR2 (transforming growth factor beta receptor 2)
- CAPNS1 (calpain small subunit 1)
- CLNS1A (chloride nucleotide-sensitive channel 1A)
- MAP4K4 (mitogen-activated protein kinase kinase kinase kinase 4)
- HLF (HLF transcription factor, PAR bZIP family member)
- CNTLN (centlein)
- DNAJC1 (DnaJ heat shock protein family (Hsp40) member C1)
- ADGRE3 (adhesion G protein-coupled receptor E3)
- CD86 (CD86 molecule)
- CES3 (carboxylesterase 3)
- ACOT13 (acyl-CoA thioesterase 13)
- TEDC2 (tubulin epsilon and delta complex 2)
- ACTR5 (actin related protein 5)
- DUOX2 (dual oxidase 2)
- GGTLC2 (gamma-glutamyltransferase light chain 2)
- ACTB (actin beta)
- ELF5 (E74 like ETS transcription factor 5)
- CCT5 (chaperonin containing TCP1 subunit 5)
- ARL1 (ARF like GTPase 1)
- PLXND1 (plexin D1)
- COL5A1 (collagen type V alpha 1 chain)
- CHRNA4 (cholinergic receptor nicotinic alpha 4 subunit)
- ALOX12 (arachidonate 12-lipoxygenase, 12S type)
- ANKHD1 (ankyrin repeat and KH domain containing 1)
- CADM4 (cell adhesion molecule 4)
- NOP14-AS1 (NOP14 antisense RNA 1)
- BCL6 (BCL6 transcription repressor)
- ARHGDIB (Rho GDP dissociation inhibitor beta)
- TIMM17B (translocase of inner mitochondrial membrane 17B)
- CDC16 (cell division cycle 16)
- TOR1A (torsin family 1 member A)
- SACK1E (scaffolding CK1 anchoring protein E)
- PTPRC (protein tyrosine phosphatase receptor type C)
- ATP8B4 (ATPase phospholipid transporting 8B4 (putative))
- GDF2 (growth differentiation factor 2)
- OPLAH (5-oxoprolinase, ATP-hydrolysing)
- CA12 (carbonic anhydrase 12)
